# ZDHHC19

Organism: Homo sapiens
Source: CM4AI KOLF21J CRISPRi Gene Perturbation Atlas, Harmonizome

Up-regulated genes (273):
AANAT ABRA ACP6 ACSM1 ACTL10 ADAD2 ADAMTS12 ADAMTSL5 ADGRL3 ADRA1A AGTPBP1 ALDH8A1 AMPD2 ANGPTL4 ANKRD30A ANKRD37 ANTXR1 APBB1IP APOBEC1 ARHGAP21 ASCL5 ATOH8 ATP6V0A2 AZGP1 BHLHE41
C10orf67 CACNA2D4 CALHM3 CASQ1 CBX4 CCDC178 CD160 CD36 CD8A CD96 CDH17 CETP CFAP206 CFAP97 CHIC2 CHRFAM7A CHRNB2 CLEC18A CLPSL1 CMPK2 CNGB1 COX6A2 CSF1R CSNK2A2IP CTCFL
CTSO CXorf65 CYP3A4 DBH DENND2B DES DHRS2 DLK2 DLX1 DMXL1 DNAH10 DSG3 DUSP1 EDN3 ERVW-1 EXOC3L4 F10 FAM153A FCRLB FIMP1 FKBP11 FMO2 FNDC11 FOXD3 FRS3
GCSAM GHR GIPC3 GJD3 GLE1 GLRB GNAT2 GNRH2 GOLGA6B GOLGA6L9 GPRC6A GRIN2C GUCY2F HNF1A HOGA1 HSD11B1 HTR4 HYAL1 ICAM4 IFT52 IGFL3 IGSF9B IL11 IL17B IL22RA1
IZUMO1 JAZF1 JMJD1C KANSL1L KCNJ9 KCNK15 KIAA1755 KIF13A KLHDC1 KLK11 KLK2 KLK5 KLK6 KNTC1 KPNA3 LDAF1 LGI1 LHFPL2 LHX6 LILRB3 LMNTD2 LMO1 LOC114841035 LONRF2 MAD1L1
MAG MAP1LC3C MAT1A MED4 MFRP MOB1B MPIG6B MS4A15 MS4A4A MSC MYMK MYOM3 NAA60 NAT16 NAV3 NELL1 NIM1K NLN NLRP3 NOX3 NPFF NPIPA5 NPIPA7 NRN1L NTHL1
NTN5 OBSCN OLFML1 OMA1 OSGIN1 OTOP2 P2RX1 P2RX6 P2RY8 PADI1 PARVG PAX8 PCDHGB2 PDXDC1 PIERCE2 PIH1D1 PLA2G2C PLB1 PLCZ1 PNLIPRP2 POGK POTEJ POU2F1 PPM1H PPP1R14C
PRB2 PRR11 PRR7 PRSS51 PTPN5 PXDC1 PYCR1 QRICH1 RAET1E RARRES2 RAX RBCK1 RDH16 RHOJ RIC1 RIIAD1 RIPPLY2 RNASE1 RND3 RNF180 RRP1 S100G SACK1A SAXO5 SCN10A
SCRT2 SERGEF SGMS2 SIM1 SLC16A11 SLC22A1 SLC22A11 SLC22A13 SLC25A35 SLC26A1 SLC26A4 SLC51A SLC9A3 SLITRK1 SNPH SNTN SPAG6 SPATA31G1 SPDYE6 SPEGNB SPINK2 SQOR SRPX2 STRN STX11
SVEP1 TAS2R19 TAS2R60 TBC1D2 TBC1D28 TCAP TCEANC2 TEKT1 TLE6 TLR6 TMEM147 TMEM151A TMEM225B TMEM86A TOPAZ1 TPR TPTE TRAF3IP3 TRAPPC11 TRARG1 TRUB1 TSHZ1 TSPAN8 TULP4 TYW1B
UNC45B UTP25 VEGFD VEPH1 VN1R1 VPS39 VSIG8 VSTM1 VTN WDR5B WWTR1 ZAR1 ZC2HC1B ZDHHC1 ZFP3 ZFP57 ZGLP1 ZNF20 ZNF441 ZNF605 ZNF653 ZNF654 ZNF835
